# ursolic acid-2067

Organism: Homo sapiens
Source: Harmonizome dataset CMAP Signatures of Differentially Expressed Genes for Small Molecules
Set type: small molecule perturbation
Association: gene-small molecule associations by differential expression of gene following small molecule perturbation
Measurement: gene expression by microarray

Increased expression (96):
ABCD4, ADCY1, AKAP13, ALK, ANGPTL4, APBB3, ASAP1-IT1, ATP8A1, BAZ1B, BMP4, C1QL1, CCNJ, CCR7, CHI3L2, COL6A1, CPA4, CYLC1, DEAF1, DHODH, DHX9, EDNRA, ELK3, EML2, F11R, FCMR,
FOXO1, FUT6, GNPDA1, GPR4, GRK2, GRK3, HMOX1, HOOK1, IGF1R, IGFBP5, IGHG1, ING4, INSIG1, ITPKC, JUN, KDM5A, KIF1C, KPNA5, KRT75, L3MBTL1, LARGE1, LDLR, LRP2, LRRFIP1, LRRN2,
MANBA, MBTD1, MEF2A, MSL3, MUC1, MYRF, NCAPH2, NF2, NFATC1, NKX3-2, NMT2, NUCB1, OGA, PCK1, PDK2, PDK4, PI4K2A, PRKAG2, PSENEN, RIN1, RPGRIP1L, RPL23, RPLP2, SCGB2A2, SHISAL1,
SLC17A2, SLC30A5, SLC4A8, SLF2, SMG1, SP100, SPHK2, SQLE, SUPT20H, TBC1D30, TRA2A, TRIM29, UAP1L1, UPF3A, USP27X, VWA1, VWA8, WDR4, ZMYM2, ZNF117, ZNF385D

Decreased expression (99):
CYP1A1 NT5E KIAA0753 SEC14L2 DMTF1 ARRB2 ZFYVE16 NR1H2 APOLD1 DECR2 TRPM4 SESN1 GUF1 EPN3 BLMH CRYBA2 PITPNM1 NT5M YEATS4 PPP2R2D ILK STEEP1 PLEKHO2 NPM3 GPR176
DNAJC28 GLT8D2 TRPC4AP FBXO2 CNGB3 ZNF232 AXIN1 CLEC16A SCML2 PLEKHM2 HDAC7 HSPB8 GDAP2 PROSER1 USP18 CLASP1 DHX38 ENTPD3 TTC23 SEC61A2 OCEL1 GAMT ADCY6 MOGS ARID4A
FGD1 BCL9 RIPK1 BDH1 ABCA3 ERF ORAI3 TPCN1 NUBP2 HOXC10 CAMTA2 GLI3 EPPK1 C1orf56 PDXDC1 BAHD1 MFSD12 AUH PAQR4 SH2D2A MAST3 NUDT2 REXO4 KCNN4 ZNF701
ME3 NT5DC3 STX5 KRT4 STK16 BACE1 SPEG KIAA0232 RAB17 RNF25 STAG3L4 AURKB DNAJC3 GNB1L PSAT1 CST4 MPP3 POMT2 SNPH PARD6A CPEB1 NR1H3 TIMP4 CHMP6
